Organism: Homo sapiens
Source: Enrichr library LINCS L1000 Chem Pert
Set type: genes differentially expressed after treatment with a drug or compound
Resource: https://clue.io/

Up-regulated or higher (41):
- ALDH1A2 (aldehyde dehydrogenase 1 family member A2)
- APBB2 (amyloid beta precursor protein binding family B member 2)
- ATP6V0E1 (ATPase H+ transporting V0 subunit e1)
- ATXN2L (ataxin 2 like)
- BNIP3 (BCL2 interacting protein 3)
- CCND1 (cyclin D1)
- CDK16 (cyclin dependent kinase 16)
- CEP85 (centrosomal protein 85)
- COL4A3 (collagen type IV alpha 3 chain)
- ETAA1 (ETAA1 activator of ATR kinase)
- HNRNPA3 (heterogeneous nuclear ribonucleoprotein A3)
- HUNK (hormonally up-regulated Neu-associated kinase)
- HUS1 (HUS1 checkpoint clamp component)
- IDH3A (isocitrate dehydrogenase (NAD(+)) 3 catalytic subunit alpha)
- IFT81 (intraflagellar transport 81)
- IL22RA1 (interleukin 22 receptor subunit alpha 1)
- ITCH (itchy E3 ubiquitin protein ligase)
- KCNA2 (potassium voltage-gated channel subfamily A member 2)
- KDM4A (lysine demethylase 4A)
- KIAA0509
- KRT31 (keratin 31)
- LAMP2 (lysosome associated membrane protein 2)
- MEST (mesoderm specific transcript)
- NPR2 (natriuretic peptide receptor 2)
- NPRL3 (NPR3 like, GATOR1 complex subunit)
- NRXN2 (neurexin 2)
- OGDH (oxoglutarate dehydrogenase)
- P2RY14 (purinergic receptor P2Y14)
- P2RY2 (purinergic receptor P2Y2)
- PATJ (PATJ crumbs cell polarity complex component)
- PDE4DIP (phosphodiesterase 4D interacting protein)
- PLPBP (pyridoxal phosphate binding protein)
- PPFIBP2 (PPFIB scaffold protein 2)
- PPIA (peptidylprolyl isomerase A)
- PRKG1 (protein kinase cGMP-dependent 1)
- PRNP (prion protein (Kanno blood group))
- PTPN22 (protein tyrosine phosphatase non-receptor type 22)
- RBCK1 (RANBP2-type and C3HC4-type zinc finger containing 1)
- RPS16 (ribosomal protein S16)
- RRAGA (Ras related GTP binding A)
- ULK2 (unc-51 like autophagy activating kinase 2)

Down-regulated or lower (23):
- CEP135 (centrosomal protein 135)
- GATA3 (GATA binding protein 3)
- CCL5 (C-C motif chemokine ligand 5)
- TERF2IP (TERF2 interacting protein)
- AQP1 (aquaporin 1 (Colton blood group))
- FTSJ1 (FtsJ RNA 2'-O-methyltransferase 1)
- EHMT1 (euchromatic histone lysine methyltransferase 1)
- SOX11 (SRY-box transcription factor 11)
- AP3S2 (adaptor related protein complex 3 subunit sigma 2)
- FXYD5 (FXYD domain containing ion transport regulator 5)
- CCR3 (C-C motif chemokine receptor 3)
- AOX1 (aldehyde oxidase 1)
- BLOC1S1 (biogenesis of lysosomal organelles complex 1 subunit 1)
- ERBB3 (erb-b2 receptor tyrosine kinase 3)
- AKR1C1 (aldo-keto reductase family 1 member C1)
- ADM (adrenomedullin)
- GOLPH3L (golgi phosphoprotein 3 like)
- GP2 (glycoprotein 2)
- DHDDS (dehydrodolichyl diphosphate synthase subunit)
- ATXN7L1 (ataxin 7 like 1)
- CASKIN2 (CASK interacting protein 2)
- ATP2B1 (ATPase plasma membrane Ca2+ transporting 1)
- NOC2L (NOC2 like nucleolar associated transcriptional repressor)

Gene set: CPC006 SW948 6H-2,5-dideoxyadenosine-10.0
